valproic acid-1240
Homo sapiens, Harmonizome dataset CMAP Signatures of Differentially Expressed Genes for Small Molecules

Set type: small molecule perturbation
Association: gene-small molecule associations by differential expression of gene following small molecule perturbation
Measurement: gene expression by microarray

Increased expression (99):
ABCA3 AKAP5 APBB2 APC ARHGEF17 ARTN ASIC1 ATAD5 BATF3 CACNG4 CD40 CDH7 CHMP6 CHN2 CHRM3 CHRNB2 COBL CORO1A CUL2 CXCR4 CYP2R1 DIPK1A DNAJC6 ELOVL6 ESRRG
FAM174B FAS FPGS FYN GAD1 GNAZ GRIP2 GUCY1B1 HOXC5 ITGA7 ITSN1 KLHL36 KMT5A KRIT1 L3MBTL1 LAT2 LRFN3 LTBP4 LYZ MAPK8IP3 MAZ MERTK N4BP2L1 NEDD9 PCM1
PDGFB PHF20L1 PHTF2 PLEKHO1 PLPPR4 POLG PPIL2 PRKAR2A PRPH PSMB9 PTGES RAB3IL1 RABGAP1L RAC3 RAPGEF5 RGCC RGL1 RGS14 RGS4 RPP25 RPS3A RTEL1 SAMSN1 SCD SLC30A1
SLC6A9 SLITRK5 SMARCA2 SNX13 SOSTDC1 SRPK2 ST3GAL5 STON1 STS SYT1 TAP1 TBC1D17 TCF4 TCP11L1 TFCP2L1 TLR2 TNFSF10 TRAPPC14 TRIM25 UNC93B1 USB1 VGLL3 ZNF467 ZNF862

Decreased expression (99):
ACBD4 C1orf105 CLPB KRT8P12 ORAI3 ZNF804A DHRS9 ZBTB44 CAND2 PISD ZBTB48 STAG3L4 BMP2 SCUBE3 RPH3AL DCLRE1A BFAR PLEKHM2 OVGP1 MATN3 GPATCH1 NPM3 ERMAP EDN1 UBXN8
DEAF1 LRCH3 GBX2 ERN2 FGF1 HSF2BP ARHGEF11 RECQL4 SARS2 ASH1L HINFP NDP FAM120C CCL20 PC KIRREL1 SLC44A4 PRR4 NOL12 TAF5 HOXC4 C8orf44 MMP9 TGFB3 ADPRM
DHX35 CDC42BPB PHC1 FAAP100 MYH9 DTX2 ESM1 CHST8 SUZ12P1 ZNF280D JCAD RPL23AP32 AFAP1 S100A3 H2AC8 GTF3C5 IRF1 PTK6 SDAD1 PARP3 STK16 ERCC4 CTSO MUM1 MAN2C1
SDC3 CUEDC1 MAP3K20 LZTR1 HIVEP3 CCDC106 GMEB1 SENP7 FAAP24 BCAR3 RBM14 SCGB2A2 NDE1 CLCF1 SCAMP4 RASA2 TPCN1 STX1A POLM STEAP4 KRT33A ZNF767P RBM38 DDX6
